# CPC009 HCC515 6H-BRD-K26304855-10.0

Organism: Homo sapiens
Source: Enrichr library LINCS L1000 Chem Pert
Set type: genes differentially expressed after treatment with a drug or compound
Resource: https://clue.io/

Up-regulated or higher (39):
AKR1B1, ATP5F1D, BCLAF1, BMP7, BTD, C2CD2L, CBFA2T2, CD93, CEP85, CMTM6, COX7C, CPA2, DCAF11, DRD1, DYNC1LI2, EPS8, EPS8L2, ERBB3, HTR5A, IFT122, ITGA2B, ITGB5, KIAA0753, MAGI1, MCUR1,
NPBWR2, NR0B1, NR0B2, PMP22, PRPF18, PTN, TCF12, TJP1, ULK2, UTP14A, ZNF821, ZNF83, ZNF862, ZNF91

Down-regulated or lower (44):
AAK1, ACAP1, ADAM17, ADM, AKR7A3, ANKRD10, ANKRD36BP2, ARHGEF17, ARID4B, AURKA, B4GALT1, BABAM2, BEND5, BHLHE40, CACNB1, CCL5, CDH2, CEP135, COA1, CRY2, CSGALNACT2, CTSB, DENR, DLGAP1, DNAJC16,
DNTTIP2, EDNRB, EIF4B, ENTREP3, ESR1, FUBP1, GPAA1, GRIK1, HNRNPH2, IGF1R, KRT10, MIF, OSGIN1, PCM1, PHKB, SGF29, SLC25A13, SUGCT, TFDP1
